FN1
Homo sapiens, Harmonizome dataset LINCS L1000 CMAP CRISPR Knockout Consensus Signatures

fibronectin 1. This gene encodes fibronectin, a glycoprotein present in a soluble dimeric form in plasma, and in a dimeric or multimeric form at the cell surface and in extracellular matrix. Fibronectin is involved in cell adhesion and migration processes including embryogenesis, wound healing, blood coagulation, host defense, and metastasis. The gene has three regions subject to alternative splicing, with the potential to produce 20 different transcript variants. However, the full-length nature of some variants has not been determined. [provided by RefSeq, Jul 2008] (NCBI Entrez Gene Database, 2335)

Link: https://ncbi.nlm.nih.gov/gene/2335
Set type: gene perturbation
Association: gene-gene associations by differential expression of gene A following perturbation of gene B
Measurement: gene expression by L1000 assay

Increased expression (250):
PCNA, AKAP12, CXCL5, S100P, RPS4Y1, SLC12A2, GPX2, TSPAN8, TFF3, LGALS4, MGP, C2CD5, PHLDA1, SNRPB, UBR7, AREG, TCN1, PTPRN2, SRPX, FAR2, TFF1, BMP6, ALDH1A1, EREG, GMDS,
DIPK1A, RXYLT1, SRGN, ZBTB20, RNF128, ADIRF, KLK6, CALB1, PNMA2, TESC, MYRF, SPINK1, BAMBI, HEPH, MMP1, NANOG, WWTR1, CDH17, SULT1C2, CA12, GPR137B, TM4SF4, TRIB3, GATM, ICAM2,
NOP56, DUSP6, PDE4B, IL17RB, DPEP1, KIF16B, CRYBG3, TOX3, LGR5, CALML5, ANK2, AKR7A2, MUC5AC, CYBA, TMX4, ANXA13, ZBTB38, TM9SF3, SOX9, RNPS1, SALL1, PWP1, AMIGO2, HAL, FERMT1,
ADAMTS5, COMMD4, EPS8L3, TCEAL2, HERC5, NRCAM, DDX10, IDH3B, SCAND1, MKKS, TFF2, PLK1, PLAAT3, PROCR, SAMSN1, DACH1, EDF1, SLC1A1, MX1, NEBL, GZMB, SACS, QPCT, ACOT9, KRT23,
SLC18A1, ASCL1, IER2, MT1H, MUC13, GPR183, BCL2A1, CIAPIN1, AKR1B10, RGS2, F3, AHI1, ENOPH1, MAB21L2, COL9A3, RELN, QKI, PHYH, CXCL3, IDH2, NR1D2, RNH1, TIMP4, FA2H, TOP2B,
HOXA10, IARS2, HOMER3, GOLGA8A, TBC1D4, CEP15, LAMP5, IFNG, SDC4, FOSB, GIPC2, NCALD, GSAP, FXYD2, GAS2, AK1, TBC1D15, FEZ1, DGLUCY, SPRY2, JUNB, TM4SF20, SLC25A14, F2RL1, ATG3,
PAH, FCGBP, ARID4A, OPHN1, KLC1, PLN, PRG2, NQO1, ETFA, PCBP4, CIB2, IFI35, RAB21, E2F2, ABCG1, CA9, DERA, SETBP1, SLC5A6, ARPC5L, GADD45B, MED27, AKR1A1, CXCL12, SERPINB8,
ANXA5, IER3, CARD10, PLCB1, CNDP2, ELOVL2, PCSK1N, LGALS1, DUSP22, FGGY, RAB8B, GPM6A, CXCR4, TNIK, CEACAM5, BCKDHA, BMP2, ZFAND6, TSPO, AKT3, RIOX2, SRC, IFI27, CYP3A5, DMD,
LACTB2, ETV5, ARHGAP12, MCM7, SINHCAF, RNASET2, UBE2L6, AOPEP, REG1A, NUP214, GATA6, MCM2, COLEC11, GADD45G, MTMR11, MAP2K5, CRIP1, PDLIM1, CACNA1D, INSM1, DPYSL2, C1QTNF3, AKR7A3, RASSF2, JAM3,
DDX3Y, USP6NL, GMPS, ANAPC5, DACT1, ETV4, BBX, ZC4H2, MT1HL1, VNN1, PPCDC, CTSC, FANCL, ITPA, EIF1AY, HIP1R, PYGB, IST1, H1-10, EIF4EBP1, SEC23B, CAPRIN2, NCAM1, CDS2, ADO

Decreased expression (250):
GNAS, AQP3, KRT5, KRT17, TACSTD2, S100A2, KRT19, C3, HLA-DQA1, CD52, GLUL, SC5D, SLPI, XIC, TIMP3, APLP2, PRSS8, SCGB1A1, COL4A5, SERPINF1, FN1, CP, CFB, CHKB, GJA1,
BLTP2, TCTA, FOLR1, MMP7, CD9, CXCL10, SELENBP1, IL7R, RGCC, CCL19, SNAI2, MPZL2, A2M, KRT15, CPA3, KRT13, DHCR24, CXCL13, LSM5, CRABP2, ABHD3, BEX3, CXCL9, PEA15, MMP9,
ITGA6, GAL, KRT6A, CLCA4, TMEM158, LAMB3, SORD, HMGCS1, SPINK2, TSC22D1, SERPINH1, EGFL6, GDE1, HACD1, EXPH5, CNN3, FOXF2, SLC1A3, CXCL14, TCEAL9, ADARB1, MICAL2, NKX3-1, CLCA2, HSD17B6,
PLAT, CXADR, RBMS1, MAFB, COL15A1, ASS1, YWHAH, EIF5A, CASP10, ZC3HAV1, CYP4B1, TGM2, NELL2, TNFSF10, EMP1, CDH1, CLEC2B, RAD23B, GUCY1A1, NDFIP1, BEX4, PITX1, MEST, MYO1B, NMU,
MALL, HIRA, LOX, PCSK6, PPL, GGCX, ELOVL5, BIRC2, FASN, ADM, YAP1, MMP11, MMP13, RIPOR2, C1RL, BCL6, DSP, ESRP1, SIRT3, SFTPC, PRDX6, PRKAR2B, PSMF1, SLC34A2, OLFM1,
SKP2, MAPK1, COL11A1, WFDC2, PLAAT4, SCD, FOXA1, CD99, NXN, MAP4K4, FGFR2, DDR2, FGFR3, LCN2, SELENOP, FGG, SFTPB, VTCN1, EPCAM, IFITM1, ALDH5A1, ATAD2, CLDN7, NIBAN1, LEF1,
H2BC5, S100A4, IGFBP5, AHCYL1, FABP4, UTP14A, C4BPA, CLU, SLC15A2, SULT1A1, TRIM29, DPYD, PDP1, MXI1, PGD, SCARB2, SH3BGRL3, PRKAG2, GCG, ACP2, ALG8, TSPAN6, SOD2, NPTXR, SPINT1,
RASGRP1, RGS4, NCK1, INPP5A, COBLL1, EHF, MKNK2, GSTM3, NEAT1, GANAB, F13A1, SPTAN1, FKBP4, GSTA1, FBN2, TRIB2, UXS1, PTP4A1, HSP90AB1, LRP5, TWSG1, ANOS1, ZNF512B, CD2, PLAU,
TAPBP, IGFBP2, LGALS13, BAG3, CRISP3, ATXN10, JCHAIN, PPP2R1B, MSMO1, CPM, CYP1B1, ADH1B, SLC29A2, CILP, COPS7A, SFTPD, IDO1, NELFCD, LSS, HAT1, MECOM, LPIN1, NPC2, HDAC9, CPE,
GPRC5A, SELL, BAZ1A, ANKRD17, APOA1, SPINK5, SOWAHC, STC1, CKAP4, COL5A1, RHOBTB3, VAV3, DDAH1, CD40, LAMP3, CS, ST14, RUNX3, SLC7A5, GALNT3, TMPRSS2, ITGB6, MCTP2, TMPRSS4, COX6C
